Organism: Homo sapiens
Source: Enrichr library LINCS L1000 Chem Pert
Set type: genes differentially expressed after treatment with a drug or compound
Resource: https://clue.io/

Up-regulated or higher (45):
ARHGEF18, ATXN2L, GFAP, MSH6, IL22RA1, AKIRIN2-AS1, COL4A3, LAMP2, IFNW1, NRSN2, CUL4B, ETF1, CAPN9, CALU, IKBKB, ICAM3, CFAP68, ZNF407, ATAD2, NRTN, AKR1A1, IGFALS, ARHGAP35, ZNF821, DSG2,
IDH3A, NOTCH1, RADX, ADH5, CBFA2T2, CACYBP, DTX2, CRY2, BATF, EDA, HNRNPH2, HSD17B11, NAXD, ANK2, COPS8, GAR1, ATP9A, ARHGAP28, LHX1, LILRB3

Down-regulated or lower (6):
NR0B2, MAPKAPK2, DAXX, ATP2B2, SH3BP5, NR0B1

Gene set: CPC012 HT29 6H-BRD-K56196992-10.0
